AC108488.3-ASO_G0234171_06-DEGs
Homo sapiens, Enrichr library FANTOM6 lncRNA KD DEGs

Set type: genes differentially expressed after knockdown, knockout, mutation or overexpression of the named gene
Resource: https://fantom.gsc.riken.jp/6/

Up-regulated or higher (117):
- NEDD9 (neural precursor cell expressed, developmentally down-regulated 9)
- DYRK3 (dual specificity tyrosine phosphorylation regulated kinase 3)
- FZD8 (frizzled class receptor 8)
- CHAC1 (ChaC glutathione specific gamma-glutamylcyclotransferase 1)
- SHC4 (SHC adaptor protein 4)
- LBH (LBH regulator of Wnt signaling pathway)
- LINC01391 (long independently transcribed non-coding RNA 1391)
- HHEX (hematopoietically expressed homeobox)
- CHST2 (carbohydrate sulfotransferase 2)
- SIK1 (salt inducible kinase 1)
- PELI1 (pellino E3 ubiquitin protein ligase 1)
- SNRK (SNF related kinase)
- OTULINL (OTU deubiquitinase with linear linkage specificity like)
- LFNG (LFNG O-fucosylpeptide 3-beta-N-acetylglucosaminyltransferase)
- DLL3 (delta like canonical Notch ligand 3)
- MAMDC2 (MAM domain containing 2)
- SLC2A1 (solute carrier family 2 member 1)
- MTUS1 (microtubule associated scaffold protein 1)
- LINC00452 (long independently transcribed non-coding RNA 452)
- KIF17 (kinesin family member 17)
- CENPV (centromere protein V)
- ADRB2 (adrenoceptor beta 2)
- ZFPM2 (zinc finger protein, FOG family member 2)
- FRMD6 (FERM domain containing 6)
- CCND1 (cyclin D1)
- JAG1 (jagged canonical Notch ligand 1)
- ADAM19 (ADAM metallopeptidase domain 19)
- FJX1 (four-jointed box kinase 1)
- KIF9 (kinesin family member 9)
- LRATD1 (LRAT domain containing 1)
- YBX3 (Y-box binding protein 3)
- NTN4 (netrin 4)
- SLC28A3 (solute carrier family 28 member 3)
- CREM (cAMP responsive element modulator)
- FABP4 (fatty acid binding protein 4)
- BCL7A (BAF chromatin remodeling complex subunit BCL7A)
- INHBA (inhibin subunit beta A)
- AMPD3 (adenosine monophosphate deaminase 3)
- CTSC (cathepsin C)
- GSTO1 (glutathione S-transferase omega 1)
- COLEC10 (collectin subfamily member 10)
- EGFL7 (EGF like domain multiple 7)
- NABP1 (nucleic acid binding protein 1)
- SMPD3 (sphingomyelin phosphodiesterase 3)
- GGT5 (gamma-glutamyltransferase 5)
- STOM (stomatin)
- S100A3 (S100 calcium binding protein A3)
- DOCK9 (dedicator of cytokinesis 9)
- DUSP6 (dual specificity phosphatase 6)
- CITED4 (Cbp/p300 interacting transactivator with ED-rich tail 4)
- ELOVL2 (ELOVL fatty acid elongase 2)
- WWC1 (WW and C2 domain containing 1)
- SH2D5 (SH2 domain containing 5)
- TGM2 (transglutaminase 2)
- ATP8B1 (ATPase phospholipid transporting 8B1)
- MT1L (metallothionein 1L (pseudogene))
- KCNG1 (potassium voltage-gated channel modifier subfamily G member 1)
- FHOD3 (formin homology 2 domain containing 3)
- MYEOV (myeloma overexpressed)
- FAM167A (family with sequence similarity 167 member A)
- PAG1 (phosphoprotein membrane anchor with glycosphingolipid microdomains 1)
- NKX3-1 (NK3 homeobox 1)
- FOXC2 (forkhead box C2)
- PNMA8A (PNMA family member 8A)
- IL15RA (interleukin 15 receptor subunit alpha)
- PPM1H (protein phosphatase, Mg2+/Mn2+ dependent 1H)
- FLT1 (fms related receptor tyrosine kinase 1)
- TSPAN9 (tetraspanin 9)
- ABTB2 (ankyrin repeat and BTB domain containing 2)
- FABP5 (fatty acid binding protein 5)
- HOXC11 (homeobox C11)
- SGIP1 (SH3GL interacting endocytic adaptor 1)
- RND2 (Rho family GTPase 2)
- LINC00968 (long independently transcribed non-coding RNA 968)
- POU2F2 (POU class 2 homeobox 2)
- MARCHF3 (membrane associated ring-CH-type finger 3)
- ZBTB21 (zinc finger and BTB domain containing 21)
- MACIR (macrophage immunometabolism regulator)
- E2F7 (E2F transcription factor 7)
- MANCR (mitotically associated long non coding RNA)
- FAM107B (family with sequence similarity 107 member B)
- DUSP10 (dual specificity phosphatase 10)
- MT1F (metallothionein 1F)
- THNSL1 (threonine synthase like 1)
- SHC3 (SHC adaptor protein 3)
- COL4A1 (collagen type IV alpha 1 chain)
- CLDN1 (claudin 1)
- DTX4 (deltex E3 ubiquitin ligase 4)
- FOXQ1 (forkhead box Q1)
- APCDD1 (APC down-regulated 1)
- PMAIP1 (phorbol-12-myristate-13-acetate-induced protein 1)
- TSPAN10 (tetraspanin 10)
- CSF1 (colony stimulating factor 1)
- SIX2 (SIX homeobox 2)
- OSR1 (odd-skipped related transcription factor 1)
- SUGCT (succinyl-CoA:glutarate-CoA transferase)
- FAM131C (family with sequence similarity 131 member C)
- NCEH1 (neutral cholesterol ester hydrolase 1)
- HES1 (hes family bHLH transcription factor 1)
- JCAD (junctional cadherin 5 associated)
- BNC1 (basonuclin zinc finger protein 1)
- ITPRIP (inositol 1,4,5-trisphosphate receptor interacting protein)
- LYST (lysosomal trafficking regulator)
- KRTAP1-5 (keratin associated protein 1-5)
- CCN2 (cellular communication network factor 2)
- KRT34 (keratin 34)
- RPS6KL1 (ribosomal protein S6 kinase like 1)
- FAM43A (family with sequence similarity 43 member A)
- ALDH1A3 (aldehyde dehydrogenase 1 family member A3)
- SCUBE3 (signal peptide, CUB domain and EGF like domain containing 3)
- TGFB2 (transforming growth factor beta 2)
- DLL4 (delta like canonical Notch ligand 4)
- MCHR1 (melanin concentrating hormone receptor 1)
- COL5A3 (collagen type V alpha 3 chain)
- MAP3K1 (mitogen-activated protein kinase kinase kinase 1)
- ANK1 (ankyrin 1)
- PLAU (plasminogen activator, urokinase)

Down-regulated or lower (207):
AAK1, ABCB7, ABHD3, ACO1, ADAMTS14, AGAP1, ALMS1, ANAPC7, ANKMY2, ANKS1A, ANO8, APBB1IP, APMAP, ARG2, ARHGEF10, ARID1B, ARMCX2, BCLAF3, BDKRB2, BID, BKGD, BORCS5, CBS, CDC42BPA, CDH4,
CELF2, CEP85L, CFAP44, CFDP1, CHID1, CHUK, CLIP3, CMTM4, CMYA5, COL23A1, COMT, CREB1, CREB3L2, CROCCP3, CSNK1G1, DIO2, DKC1, DNAAF5, DNM1, DPT, DSCC1, ECE1, EIPR1, ELOVL5, ENPP2,
EP400, EP400P1, EPB41L1, EPB41L3, EPOR, EPS15L1, EREG, FAM111A, FAM120B, FAM168A, FILIP1L, FOXP1, GATAD1, GLRX3, GMDS, GOLGA3, GRIN2D, H2BC12L, HDGFL2, HECW2, HERC2, HERC2P9, HPCAL1, HS3ST3A1, ID2,
IFT122, IKZF2, IL15, IMMP2L, IMPA1, INF2, INTS3, ITGA9-AS1, KAT2B, KATNAL2, KAZALD1, KIF18A, LAMA1, LDB2, LETM1, LOC100505555, LOC122539212, LRPPRC, LY6S-AS1, LZTFL1, MADD, MAGI2, MALL, MAML2, MAMSTR,
MATN3, MBOAT2, MCEE, MCPH1, METAP1D, MFAP4, MFSD6, MICAL3, MINK1, MIR31HG, MIR574, MIR99AHG, MOV10, MTCO1P40, MTDH, MTMR9LP, MYO1D, N4BP2L2, NFIB, NFX1, NHEJ1, NHS, NMRK1, NSMCE2, OCIAD1,
PALM2AKAP2, PARD3, PBRM1, PCM1, PCNT, PCNX1, PCSK5, PDE8A, PDGFRL, PGLS-DT, PHKA2, PIP4K2A, PITX2, PLEKHA1, PLEKHA4, PPT2-EGFL8, PRKCA, PRKX, PROS1, PRRT2, PXYLP1, RABGAP1, RAD51B, RBBP8, RFC3,
RGS10, RGS2, RGS7, RIPOR2, RNA5SP155, RNASEH1-DT, RNFT2, ROBO1, RTKN2, RXRA, SAMD14, SAMHD1, SCLT1, SEPTIN6, SHTN1, SLC25A43, SLC2A13, SLC2A9, SLC45A4, SLC67A1, SLFN11, SPEG, SPICE1, SPIDR, SPINDOC,
SPRY4-AS1, SRPX2, SSBP2, STPG1, SUPT3H, TBC1D32, TCEAL7, TECPR1, TGFBI, TLN2, TMEM106A, TMEM192, TMTC2, TNK2, TNRC6B, TRAP1, TRO, TSHZ2, TSPAN4, TUBG2, TYMP, UBE2R2, UBR7, UBTD1, USP47,
WDR1, WHRN, XYLT1, YEATS4, ZFAND3, ZMYM5, ZNF503
